Organism: Mus musculus
Source: Enrichr library RummaGEO DrugPerturbations 2025
Set type: genes differentially expressed after treatment with a drug or compound
Resource: https://rummageo.com/

Up-regulated or higher (1253):
2900026A02Rik, Aass, Abcc2, Abcc3, Abcc4, Abcd4, Abce1, Abcf1, Abcf2, Ablim1, Ablim3, Acap3, Acer2, Aco2, Acox1, Actn4, Ada, Adam23, Adamts14, Adamts15, Adamtsl2, Adarb1, Adcy8, Adgrg1, Adgrg3,
Adh5, Adk, Adm, Adpgk, Adprs, Adrm1, Adsl, Aebp2, Aen, Afap1l1, Afg2b, Ahr, Ahsa1, Aimp2, Ak6, Akr1d1, Akt1, Akt2, Alas1, Aldh4a1, Alg3, Alg5, Alg8, Alkbh1, Alkbh4,
Ambp, Ammecr1l, Amn1, Ampd1, Anapc10, Anapc16, Angptl4, Ankib1, Ankrd28, Ankrd31, Ankrd33b, Ankrd44, Anpep, Aoc2, Ap1b1, Apbb3, Apcs, Apex1, Api5, Apoa1, Apoa5, Arf4, Por, Arfrp1, Arhgap1,
Arhgap26, Arhgef15, Arhgef26, Arhgef3, Arid5a, Arid5b, Arih1, Arl1, Arl4a, Armc6, Arpc5l, Arrb1, Asl, Aste1, Asxl1, Atad1, Tat, Atg14, Atg16l1, Atg16l2, Atg2a, Atg2b, Atg4d, Atl2, Atp13a1,
Atp5f1a, Atp5f1b, Atp5f1c, Atp5f1d, Atp5mc3, Atp5me, Atp5mg, Atp5mk, Atp5pb, Atp5pf, Atp5po, Atp6ap1, Atp6v0a1, Atp6v0a2, Atp6v0a4, Atp6v0c, B3galt1, B3galt6, B4galt1, Baiap2, Baz1a, Bcl2l1, Bcor, Birc5, Bmp1,
Bmp2, Bmp3, Bmper, Bnip2, Bnip3, BOLA2B, Bola3, Bop1, Brix1, Brpf1, Btf3, Btg1, Bub3, Bysl, C1qbp, Calml4, Cpb2, Carm1, Cbr1, Ccdc160, Ccdc3, Ccdc47, Ccdc86, Ccn2, Ccnl1,
Cct2, Cct3, Cct4, Cct5, Cct6a, Cct7, Cd109, Cd244a, Cd300lf, Cd300lg, Cd302, Cd33, Cdc25c, Cdc34, Cdc37, Cdh15, Cdhr5, Cdip1, Cdk18, Cdkn1a, Cdr2l, Cebpb, Cebpd, Cep85l, Cerk,
Cfap298, Cfp, Chaf1b, Chchd4, Chd1l, Chd9, Chmp4b, Chordc1, Chrng, Chst15, Ciao3, Cidec, Cinp, Cldn14, Clec1a, Clec4g, Clic4, Clip2, Clpp, Clptm1, Clptm1l, Clpx, Cltb, Clu, Cluh,
Cnbp, Cnot12, Coa5, Cog8, Col13a1, Colgalt2, Cops3, Cops6, Coq10b, Coq5, Cox10, Cox18, Cox4i1, Cox6b1, Cox6c, Cox7a2l, Cox7c, Cpne3, Cpne8, Crat, Crcp, Crip2, Crybb3, Csf2rb, Csnk1e,
Csrnp1, Ctdp1, Ctf1, Ctps1, Ctsl, Ctsz, Cyb561, Cyb5a, Cyc1, CYP21A2, Cyp26a1, Cyp26c1, Cyp27a1, Daam2, Dbi, Dbt, Dclre1c, Dcph1, Dctn5, Ddi2, Ddit4, Ddx21, Ddx24, Ddx27, Ddx39a,
Ddx39b, Ddx51, Ddx54, Ddx56, Dennd2b, Desi1, Desi2, Dgat1, Dhx37, Dis3, Dkk3, Dkk4, Dlat, Dll1, Dlst, Dnaja3, Dnajc11, Dnajc3, Dnmbp, Dnttip2, Dohh, Dop1a, Dop1b, Dot1l, Dpf2,
Dph2, Dph5, Dpp9, Dtx4, Dusp16, Dvl1, Dxo, E2f4, Ears2, Ebna1bp2, Eci2, Ecm1, Eef1b2, Eef1d, Eef1e1, Eef2, Efna3, Ehd3, Eif1ad, Eif2b1, Eif2b3, Eif2b4, Eif2s1, EIF2S3, Eif3b,
Eif3d, Eif3g, Eif3h, Eif3i, Eif3j1, Eif3l, Eif4a1, Eif4ebp3, Eif4g1, Eif4h, Eif5, Eif5a, Elac2, Elf1, Ell, Ell2, Eloc, Elovl6, Emc10, Emc7, Emc8, Emg1, Eng, Enpp6, Epas1,
Epb41, Ephb2, Eppk1, Eprs1, Eps8l3, Epsti1, Ergic1, Erh, Errfi1, Esam, Esf1, Etnk2, Etv6, Exoc3l2, Exosc1, Exosc2, Exosc4, Exosc8, Extl3, F13a1, Fabp4, Fabp5, Fam107a, Fam110a, Fam222b,
Fam3d, Fam98a, Farp1, Farsa, Fbf1, Fbl, Fbxo22, Fbxo31, Fbxw2, Fcf1, Fetub, Fez2, Fga, Fgb, Fgf1, Fgf5, Fgg, Fgl1, fh, Fkbp5, Flcn, Flot2, Fmo2, Fn1, Fosl2,
Foxo1, Foxred1, Fpgs, Fsd1, Fth1, Ftsj3, Fuom, G3bp1, Gaa, Gadd45a, Gadd45b, Gadd45g, Galnt15, Galnt2, Gan, Gar1, Gart, Gata6, Gc, Gcnt4, Rgs16, Gdf15, Gemin5, Gfm1, Gfra1,
Ggt5, Gin1, Ginm1, Gja1, Gja4, Gjb2, Glt1d1, Gne, Gnl2, Gnl3, Gnmt, Golga5, Golim4, Gorasp1, Gpatch1, Gpatch2, Gpatch4, Gpc4, Gpcpd1, Gpihbp1, Gpr107, Gpr135, Gprc5a, Gps1, Gpt2,
Grb2, Grhl3, Grhpr, Grn, Grtp1, Grwd1, Gsap, Gtf2a2, Gtf2h3, Gusb, Gypc, H3-3B, Hand2, Hcrtr2, Hddc3, Hdhd2, Heatr1, Heatr3, Heatr6, Heg1, Herpud1, Hfe, Hgh1, Hibadh, Hif3a,
Hip1r, Hmcn2, Hmox2, Hnrnpa0, Hnrnpa1, Hnrnpab, Hnrnpf, Hnrnph2, Hnrnpll, Hp, Hpx, Hs6st1, Hspa14, Hspa2, Hspa8, Hspa9, Hspd1, Hspe1, Iars1, Icam4, Idh3a, Idh3b, Ifitm5, Ifnar2, Ifrd1,
Ifrd2, Igfbp1, Igfbp2, Igfbp3, Igfbp7, Il13ra1, Il15ra, Il17ra, Il1r1, Il6ra, Il6st, Imp4, Impdh2, Inf2, Ing3, Inhbb, Ino80, Inpp4a, Insc, Insig2, Insr, Ints4, Ip6k2, Ipo13, Ipo4,
Ipo7, Irs2, Isg20l2, Ism1, Ist1, Itga2, Itgam, Itgb3, Itih3, Itih4, Itpr1, Itprip, Itsn1, Jagn1, Jak1, Jam2, Jmjd4, Jmjd6, Josd1, Jun, Junb, Jund, Kank3, Kansl1, Kazn,
Kcnb1, Elk1, Kdm3b, Kdm5c, Khdrbs1, Kif5b, Klf13, Klf2, Klhdc10, Klhdc4, Klhl15, Klhl29, Klhl3, Klhl33, Kri1, Krr1, Kti12, L3hypdh, Lamp2, Larp1, Lcn2, Ldhd, Dld, Ldlrad4, Leap2, Lgalsl,
Lgi3, Lhpp, Litaf, Lmcd1, Lmod2, Lpgat1, Lpin1, Lpin2, Lrg1, Lrig2, Lrp10, Lrrc8c, Lsg1, Lsm4, Lsm6, Ltbr, Lurap1l, Lyar, Lysmd4, Macroh2a1, Mad1l1, Maff, Bap1, Mal2, Man2a1,
Map1lc3b, Map3k1, Map3k14, Map3k5, Map3k6, Map3k8, Marchf6, Mark3, Mat2a, Max, Mcl1, Mcm7, Mcrip2, Mcub, Mdh2, Med1, Med9, Mefv, Meig1, Mesp2, Metap1, Mettl13, METTL2A, Mfsd11, Mfsd2a,
Mical2, Miga1, Mindy3, Mlxip, Mmp8, Mocs1, Mocs2, MORC2, Morc3, Mphosph10, Mpnd, Mrap, Mrm3, Mrpl10, Mrpl12, Mrpl19, Mrpl30, Mrpl38, Mrpl47, Mrps10, Mrps18b, Mrps2, Mrps23, Mrps30, Mrps34,
Mrps7, Mrtfa, Mrtfb, Mrto4, Ms4a8a, Msantd7, Msrb3, Mtch2, Mterf3, Mtg1, Mtnap1, Mtnr1b, Mtpap, Mtus1, Mtx2, Mul1, Mvp, Mybbp1a, Mylk, Naa15, Naa25, Ncln, Ndrg1, Drg1, Ndufab1, Ndufaf4,
Ndufb5, Ndufb7, Ndufb9, Ndufs1, Ndufs2, Ndufs3, Nedd4l, Nedd9, Neu3, Nf1, Nfatc3, Nfe2l1, Ngdn, Nifk, Nip7, Nipa2, Nkrf, Nle1, Nlrc4, Nlrp12, Nmt2, Nnmt, Nob1, Noc2l, Noc3l,
Noc4l, Nol11, Myc, Nol6, Nol8, Nol9, Nolc1, Nop16, Nop2, Nop56, Nop58, Nos3, Npm1, Npm3, Nr1i2, Nr6a1, Nrbp2, Nrg4, Nsun2, Nsun3, Nsun5, Ntm, Ntmt1, Nucks1, Nup188,
Nup210l, Nup54, Nup98, Nvl, Oat, Odc1, Ogdh, Omd, Oplah, Oprl1, Orm1, Ormdl3, Osgep, Osmr, Pa2g4, Pabpc1, Pabpc4, Pak1ip1, Papss2, pc, Pcbp1, Pcid2, Pcolce, Pdcd11, Pde6h,
Pdha1, Pdp2, Pdss1, Pdxdc1, Pdzk1, Pear1, Pelp1, Pes1, Pex11a, Pfkfb2, Pfkfb3, Pgam1, Pgam5, Pgm1, Pgs1, Phb2, Phf5a, Phrf1, Pi16, Pi4k2a, Picalm, Pid1, Piezo2, Pigq, Pik3ap1,
Pik3c2g, Pim3, Pkib, Pla2g12a, Pla2g6, Pla2g7, Plec, Plin4, Plpp1, Pnp, Pnpla2, Pnpla3, Pofut2, Pola1, Poldip2, Pole4, Polg, Polr1a, Polr1b, Polr1c, Polr1d, Polr1f, Polr1g, Polr2l, Polr2m,
Polr3d, Polrmt, Ppa1, Ppan, Ppcdc, Ppid, Ppif, Ppil4, Ppip5k2, Ppm1g, Ppp1r15a, Ppp2ca, Ppp2r2a, Ppp4r4, Pprc1, Pptc7, Prag1, Prdx5, Prelid3b, Prg4, Prkcsh, Prmt1, Prmt5, Prmt6, Prmt7,
Pros1, Prpf19, Prps1l1, Prr16, Psma3, Psma6, Psma7, Psmb3, Psmc1, Psmc2, Psmc3ip, Psmd12, Psmd3, Psmd4, Psmd8, Psme3, Ptcd3, Ptges2, Ptgr2, Ptgr3, Ptp4a1, Ptpn1, Ptpn2, Puf60, Pus1,
Pusl1, Pwp2, Pxmp4, Pxn, Qtrt1, Qtrt2, Rab18, Rab2a, Rab5if, Rabggtb, Rack1, Rad1, Rad23a, Rae1, Raly, Ranbp1, Rapgef4, Rarres1, Rasd1, Rasgrp2, Rasip1, Rassf1, Raver1, Rbbp8, Rbm27,
Rbm3, Rbm48, Rbms3, Rcan1, Rcn1, Rce1, REN, Rer1, Retreg1, Rfk, Rgs1, Rhbdd2, Ribc1, Riox2, Ripk1, Rlf, Rmp64, Rnase12, Rnf10, Rnf114, Zfp36, Rnf149, Rnf169, Rnf185, Rnf31, Rnf4,
Rnps1, Rpf2, Rpl10, Rpl10a, Rpl11, Rpl12, Rpl13, Rpl13a, Rpl14, Rpl15, Rpl17, Rpl18a, Rpl19, Rpl21, Rpl22, Rpl22l1, Rpl23, Rpl23a, Rpl27, Rpl27a, Rpl28, Rpl29, Rpl3, Rpl30, Rpl31,
Rpl32, Rpl34, Rpl35, Rpl36, Rpl36a, Rpl37a, Rpl38, Rpl39, Rpl4, Rpl41, Rpl5, Rpl6, Rpl7, Rpl7a, Rpl7l1, Rpl8, Rpl9, Rplp2, Rpp38, Rprd1b, Rps10, Rps11, Rps13, Rps14, Rps15,
Rps15a, Rps16, Rps17, Rps18, Rps19, Rps20, Rps21, Rps23, Rps24, Rps25, Rps27a, Rps28, Rps3, Rps3a1, Rps4x, Rps5, Rps6kc1, Rps7, Rps8, Rps9, Rpsa, Rrp12, Rrp15, Rrp1b, Rrp8,
Rrp9, Rrs1, Rsl1d1, Rsl24d1, Rtn3, Ruvbl2, Samm50, Sar1b, Sbf1, Sbno2, Scara5, Scyl2, Sdad1, Sdc1, Sdc4, Sdf4, Sdhb, Sdhd, Sdsl, Sebox, Sec24a, Seh1l, Sema6b, Serbp1, Serinc3,
Serpina10, Setd4, Sf3a1, Sf3b3, Sf3b6, Sfmbt1, Sgk1, Sgms1, Sh3bgr, Sh3bp2, Shank3, Shb, Shld2, Shroom1, Siah3, Sidt2, Simc1, Skic8, Skil, Sla2, Slc10a2, Slc10a6, Slc11a2, Slc16a12, Slc16a9,
Slc25a29, Slc25a32, Slc25a37, Slc25a39, Slc25a47, Slc25a5, Slc25a51, Slc35a4, Slc35b3, Slc35e1, Slc35e3, Slc35g1, Slc37a1, Slc37a4, Slc38a2, Slc39a14, Slc3a1, Slc3a2, Slc40a1, Slc41a1, Slc43a3, Slc45a3, Slc49a3, Slc6a5, Slc7a2,
Slc7a6os, Slc8b1, Smad1, Smagp, Smc1a, Smchd1, Smg5, Smyd5, Snip1, Snrnp200, Snx10, Soat2, Socs3, Spart, Spata2, Spry1, Sqstm1, Sra1, Srpk1, Srpra, Srrm1, Srrm4, Ssb, St3gal1, St3gal5,
St7l, Stab1, Stam, Stap2, Stat3, Stau1, Steap4, Stim1, Sting1, Stradb, Strap, Stx18, Sucla2, Sulf2, Sult1a1, Supt6, Supv3l1, Surf2, Surf6, Susd1, Susd6, Synj2, Tacc2, Tada1, Taf10,
Taf1d, Taf2, Tamalin, Tars2, Tbk1, Tbl1xr1, Tbl2, Tbrg4, Tbx2, Tcerg1, Tcf20, Tcn2, Tecpr2, Telo2, Tenm1, Tesk2, Tfb2m, Tfrc, Tgds, Tgfbrap1, Tgm2, Thap12, Thap2, Thbd, Thrsp,
Thumpd3, Ticam1, Timm10, Timm10b, Timm13, Timm21, Timm8a1, Timm9, Timp3, Tiparp, Tm9sf4, Tma16, Tmem100, Tmem11, Tmem184b, Tmem271rt, Tmem38b, Tmem50a, Tmem51, Tmem69, Tmem87b, Tmx1, Tnfrsf1a, Tnfrsf1b, Tnip2,
Tomm20, Tomm22, Tomm40, Tomm5, Tor1b, Tox2, Tra2b, Trak2, Trappc10, Trappc11, Trdmt1, Trem2, Trib1, Trib2, Trim11, Trim27, Trio, Trmt1, Trmt10c, Trmt112, Trmt2a, Trmt61a, Trp53inp1, Trp53inp2, Trp53rkb,
Trpm2, Trpt1, Tsen15, Tshb, Tshz1, Tsku, Tspan3, Tsr1, Tst, Ttll4, Ttll8, Ttpal, Tufm, Tut1, Txn2, Txnip, U2af1, Ube2f, Ube2q2, Ucp2, Ugcg, Ulk1, Ung, Unk, Upp2,
Uqcr10, Uqcrc1, Uqcrc2, Uqcrfs1, Uqcrh, Uqcrq, Urad, Urb1, Urb2, Urm1, Usp1, Usp16, Usp36, Utp14a, Utp15, Utp20, Utp25, Utp4, Vars1, Vcam1, Vcpip1, Vdac1, Vdac2, Vipr1, Vma12,
Vma22, Vps37b, Vsir, Vtn, Vwa3a, Vwf, Wbp11, Wbp1l, Wdr26, Wdr3, Wdr36, Wdr43, Wdr70, Wdr74, Wdr75, Wdr77, Wdr82, Whr1, Wnt8a, Wsb1, Wt1, Xirp1, Xk, Xpo5, Xrn2,
Yars1, Yars2, Ybx1, Ybx3, Ypel2, Yrdc, Ythdf1, Ythdf2, Zbtb16, Zbtb5, Zc3h12a, Zc3h13, Zcchc24, Zdhhc6, Zfp146, Zfp217, Zfp410, Zfp445, Zfp653, Zfp750, Zfp768, Zkscan7, ZNF408, ZNF623, Zpr1

Down-regulated or lower (882):
Enpp5, Arhgap35, Rnf227, Pmvk, Akap9, Dpp7, Mn1, Tppp, Ccdc141, Dspp, Capn1, Dnase2b, Zfp260, Cep70, Cited2, Invs, Asgr2, Olfml1, Slc6a6, Tet2, Brd10, Clic3, Prkaa2, Htatip2, Tube1,
Tas2r138, Has2, Echdc3, Klf3, Rad9a, Bdh1, Evi5, Dnai1, Ppp1r3c, Ghrl, Slc26a4, Pde7a, Derl2, Cbx2, Hic1, KIAA0040, Nxpe2, Asap1, Mterf2, Mmp15, Gprc5c, Tmem143, Zbtb18, Ttbk2, Irf6,
Fgfr3, Arhgef39, Ak2, Igf2bp1, Pnpla1, Chst10, Rarres2, Tgfa, Fst, Cdt1, Hnf1b, Tmem8b, Trim2, Tmem218, Lad1, Accs, Trmt9b, Ankrd27, Cd79a, Atp11c, Cbx8, Cpeb2, Nek1, Tpm1, Il22ra1,
Bcl2l14, Klkb1, Acaa1a, Igsf8, Phldb2, Fam114a1, Skp2, Tgm1, Htra4, Tmprss6, Tmem25, Lasp1, Mis18bp1, Haao, Spag16, Atg101, Ccdc166, Rnf213, Lyst, Gabrq, Cd276, Pcgf1, Nuf2, Proca1, Tmem74,
Tlcd5, Stx1b, Nap1l3, Syne1, S1pr2, Fdps, Tdp2, Armcx6, Trim8, Tec, Sc5d, Pla1a, Map9, Iyd, Vegfa, Casp9, Sdr9c7, Neurl1a, Phldb3, Six5, Zfp385b, Bco2, Pde4d, Ggact, Pdgfa,
Zyx, Myo6, Cenpc1, Lipg, Fam13b, Ptk2b, Pias3, Rfxap, Iqce, Dennd5b, Lrrcc1, Dnal1, Maged1, Washc1, Tut4, Kansl1l, Lingo4, Pacsin2, Polg2, Derl3, Atp13a2, Ube2r2, Ccn1, Rfx4, Alg11,
Igfals, Rnf141, Chac2, Lrba, Inmt, Cd79b, Zbtb7b, Nsmf, Gclc, Dnpep, Fkbp14, Fat4, Mab21l2, Rasl11b, Tbc1d16, Madd, Epha1, Dnph1, Arrdc3, Cwf19l1, Mep1b, Nfxl1, Hdac6, Tm4sf4, Traf3ip3,
Zfyve26, Igsf5, Sel1l3, Med11, Lzts3, Cd5l, Vamp5, Aldoc, H6pd, Ssbp3, Zmym3, Acsl4, Elovl5, Pon1, Mvk, Osbpl8, Cdpf1, Zbtb14, Per2, Rdx, Dhdh, Abtb2, Mapre3, Fgfrl1, Adra2b,
Mgam, Gnpda1, Cep192, Tbx3, Ago1, Nudt7, Cyp2u1, Rbbp4, Mblac2, Rnf181, Il1rap, Pif1, Hmgcs1, Inhba, Kctd18, Crot, Bet1, Azin2, Mki67, Cflar, Swap70, Grep1, Hsd17b13, Gga2, Ca14,
Zfp697, Sec14l2, Slc16a11, Nectin3, Stx2, Slc17a4, Rcbtb1, Ikbke, Gatd1, Psmb8, Nnt, Sord, Gnpda2, L2hgdh, Prdm10, Msr1, Serpinc1, Btc, H1f2, Dnaaf9, Cebpa, Herc2, Pimreg, Eps8l2, Xylt2,
Chp2, Haus4, Tonsl, Golph3l, Zfyve16, Sertad3, Dynll2, Map4, Usp20, Slc19a2, Mapk9, Zfp385a, Abca2, Reep4, Thoc5, Rfc5, Mpp1, Slc46a3, Sucnr1, Bivm, Grpel2, Asah2, Irf5, Fam149a, Pxylp1,
Ttc36, Reep6, Cep250, Fnip1, Rigi, Ralgps2, G0s2, Zfp354a, Rab11fip4, Depdc7, Mfhas1, Abat, Cnnm1, Plxnb2, Odad3, Adamts6, Wbp1, Spata33, Snx32, Hap1, Cnppd1, Zfp467, Rufy3, Fyco1, Cpap, Bahcc1,
Nagk, Tcp11l1, Edem2, Slc40a1, Psen2, Cep72, Adh7, Sntb1, Tjp3, Psd, Slc17a3, Pou6f1, Wdr91, Sesn3, Tgif1, Rab36, Pfkm, Aifm3, Leng9, Dock5, Ccng1, Cmpk2, Nadk2, Hal, Usp4,
Pgd, Golgb1, Pcyox1, Mmd, Fn3k, Rnase4, Nuak1, Mx1, Erg28, Pigr, Dglucy, Pah, Pi4k2b, L3mbtl3, Irak1bp1, Klhdc7b, Zfpm1, Strbp, Fdx1, Hnmt, Sphk2, Krt23, Aldh5a1, Zc2hc1c, Plcg1,
Plekhf1, Myo1g, Luc7l3, Rida, Prkaca, Mtmr14, Rab23, Glt8d1, Knstrn, Stard4, Tnfaip8l3, Ugt3a1, Phka2, Acy3, Rhou, Atp7b, Notch2, Cldn5, Decr2, Ctsh, Brd3, Ppargc1a, Them4, Khnyn, Arhgef9,
Lactb2, Nabp1, C8a, Ca7, Chka, Mospd2, Upf3b, Slc2a5, Tomm40l, Akip1, Sgsm2, Klhdc7a, Gnat1, Coq10a, Cfap157, Usp18, Tmt1b, Hc, F13b, Atp5if1, Aida, Paqr7, Wdr6, Wdr90, Tprkb,
Rnf14, Sepsecs, Aqp8, Mtnr1a, Iah1, Bcl6, Wdr5b, Entpd2, Pcsk9, Pthlh, Faah, Arhgap29, Dennd2d, Pfn2, Arhgef16, Irak2, Hyal2, Mbl2, Aadac, Fam20c, Pcp4l1, Aqp7, Kank1, Hdac1, E2f2,
Helz2, Ihh, Pgap1, Slc22a7, Fcmr, Dclre1a, Adck5, Bcl2l2, Mapk1ip1l, Cfap410, Septin11, Maged2, Trim26, Ncmap, Jpt2, Tom1, Cep131, Hunk, Ankrd46, Cd82, Ttll13, Fmo4, Fads3, Uggt1, Map4k2,
Cyp7a1, Tjp2, Mettl27, Prkd3, Ptprd, Ddc, Ccdc167, Egf, Ca8, Mettl17, Tcea3, Slfnl1, Inhbe, Tlr3, Ccdc88c, Gimap1, Nuak2, Cant1, Sirpa, Grb7, Per3, Ano8, Tspyl2, Afp, Nipsnap1,
Cenpf, Ift140, Pbx2, Fndc3a, Plin3, Rab32, Paxx, Ndfip1, Slc12a6, Pwwp3a, Setd1b, Ppfibp2, Rara, Bloc1s5, Shf, Mtrfr, Wdfy3, Fads2, Rgs12, Dhx57, Sardh, Dexi, Acp2, Siae, C1galt1,
Cdc14b, Ccdc85c, Olig3, Slc17a9, Smc4, Akr7a5, Lzts2, Zfp367, Amacr, Knl1, Sgms2, Inpp1, Ttc9, Hmgb3, Rhod, Klhl5, Cys1, Amt, Dixdc1, Ccl27a, Ttc3, Caprin1, Pttg1, Arsa, Anapc4,
Tap1, Gins3, Cx3cr1, Abhd6, D130043K22Rik, Pdia4, Gabarapl1, Gpsm2, Enho, Spag5, Cmas, Gale, Slc27a1, Padi4, Taok3, Igip, Rfx8, Plekhb2, Slc2a9, Magt1, Coxfa4l2, Fgfr4, Prob1, Tmem170, Bcat2,
Shtn1, Gtf3c5, Tbc1d2b, Gamt, Fbxo21, Nab2, Cenpe, Mob3b, Wfs1, Thra, Nme6, CES3, Dsg2, Tsc22d1, Lrp2bp, Ptpn21, Sestd1, Faxdc2, Als2, Zswim4, Chmp7, Hsd3b7, Egln3, Slc44a3, Abhd14b,
Ptpdc1, Plekhh3, Fkbp11, Nup210, Npc1, Igf2r, Nit2, KIAA1217, Rbl1, Ccdc181, Slc4a4, Idh2, Pex26, F11r, Dhrs1, Asb13, Kank2, Cdk2, Ifnar1, Ociad2, Atxn7l1, Armc9, Serpina9, Cnn3, Abhd2,
Prokr2, Mtx3, Ttc34, Ap4e1, Steap3, Cldn3, Sp5, Lrsam1, Yeats2, Mov10, Tnfaip2, Chst3, Col15a1, Bcl9, Plgrkt, Hspa4l, Arhgef19, Map3k21, Hadh, Nr1d1, Vamp1, Coq8a, Slc35d2, Marveld2, Cry2,
Prdx4, Abcd1, Fam89a, Kif1b, ZNF25, Sipa1l2, Mycn, ZNF831, Ero1b, Rfx7, Noxa1, Tnrc6a, Lrif1, Itpka, Trim45, Cspg5, Abca7, Arhgap21, Sgtb, Tdrd7, Scpep1, Zfp36l2, Purg, Tnfsf10, Rassf7,
Rmc1, Mtm1, Dipk2a, Tiam1, Dcaf11, Zc3hav1, Ppp1r17, Mat2b, Mvd, Mmab, Atat1, Zfyve1, Rrbp1, Fbxl8, Cd19, Gpam, Zfhx4, Acsm5, Mcc, Tob1, Csnk1g1, Prnp, Cda, Gcc1, Fbxl18,
Itga5, Ank2, Crhr2, Ogt, Cbx4, Mtmr4, Rdh16, Tmem63b, ADH1C, Pik3c2b, Mtarc2, Fahd1, Ptms, Cgn, Lpar6, Rusc1, Tsen34, Sel1l, Fmo1, Hdhd3, Adh4, Krt8, Hes6, Nt5e, Pdia6,
Id2, ZNF782, Rnf39, Wee1, Retreg2, Bmf, Efnb1, Acsl5, Tspan32, Daam1, Rnf43, Pnpla7, A3galt2, Traf5, Hexim1, Eef2k, Aacs, Intu, Rnf152, Rcor3, Cacna1a, Hmgn3, Bche, Svip, Gas2,
Zbtb40, Dhfr, Eeig1, Wdr54, Gngt1, Arl2, Nhsl3, Rnf145, Fam161a, Hsf2, Parp3, Tmco6, Lmln, Bbs7, Fnip2, Chst7, Mcoln1, Pold1, Isoc1, Zswim3, Plpp5, Cyp4v3, Mreg, Rnf128, Amdhd2,
Rassf6, Aqp4, Pkp3, Msmo1, Cdh6, Xpo1, Pde9a, Cxxc5, Ift46, Nacc2, P2ry4, Fdft1, Ndst1, Ttc5, Rreb1, Anks4b, Rtkn, Myorg, Tstd1, Stxbp6, Snx30, Krabd3, Ca2, Cfap20, Mad2l1,
Tert, Rap2a, Kat2b, Lrrc3, ZNF395, Otud7b, Acsl1, Dsc2, Upb1, Daglb, B3gnt5, Dbp, Tapbp, Nectin2, Zdhhc9, Nr1i3, Copg2, Nr3c2, Hoga1, Fkbp2, Smim14, Qdpr, Tbc1d10a, Nphp3, Slc39a2,
Pcdh18, Thnsl2, Jade1, Tnr, Dyrk2, Habp4, Dcun1d4, Plk2, Acbd5, Psmb9, Fabp1, Adcy7, Slc6a15, Insig1, Primpol, Emc9, Vmac, Hemgn, Chrm3, Tmem80, Il21r, Xkr9, Mcm10, Sat2, Acss3,
Wdfy2, Slc38a3, Sstr3, Nr2f2, Spata3, Plxna2, Tmem144, Bbox1, Sh2d4a, Dcaf6, Trpm7, Ca3, Pts, Sfr1, Dlc1, Exoc3l4, Hmgcs2, Map3k13, Bok, Slc18b1, Gpld1, Zfp354b, Dlec1, Gle1, Atl3,
Ddah1, Afm, Cc2d2a, Bcan, Sec11c, Tef, Fign, Acadm, Ppp2r5a, Tnrc18, Rps6ka1, Aaas, Hgfac, Vamp8, Agbl3, Pard6b, Alms1, Sh3bp5, Lin7a, Nrn1, Bcl9l, Dhtkd1, Chd2, Ctdsp1, Plag1,
Dnmt3a, Shoc1, Cyb5r3, Rfx5, Mpdz, Hsf4

Gene set: GSE95685 2 V 3 TCPOBOP MOUSE
Study: GSE95685
